Organism: Homo sapiens
Source: DSigDB
Evidence: expression signature from Connectivity Map microarrays

Up in MCF7 cells (4):
- DDIT4 (DNA damage inducible transcript 4)
- CCNG2 (cyclin G2)
- LPIN1 (lipin 1)
- INSIG1 (insulin induced gene 1)

Compound: clemastine
